9hr phenylanthranilic acid
Rattus norvegicus, Enrichr library TG GATES 2020

Set type: genes differentially expressed in rat or human cells and tissues after a compound
Resource: https://toxico.nibiohn.go.jp/english/

Genes (1608):
Adcy6, LOC102554026, Enpp3, Ralbp1, Hivep1, Git2, Ca14, Sdad1, Zbtb43, Hnrnpm, Ccr1, Trib3, Spc25, Elapor1, Dtl, Trappc4, Cdipt, Hectd2, LOC102551991, Tdrd7, Heg1, Tmem248, Ccdc93, Lrat, Rt1-ec2,
Prim1, Rangrf, Numb, Tp53rkb, Wtap, Acbd6, Lpcat3, Itga7, Uchl5, Adgrf5, Bod1, Trim2, Siae, Nelfe, Col6a1, Gar1, Eif2b1, Golph3, Ikzf5, Cry2, Anapc2, Cebpg, Gys2, Rars1, Vamp5,
Prmt7, Reps2, Wwp1, Csrp2, Commd6, Khnyn, Zmym4, Bloc1s2, Tfpt, Abca8a, Il6st, Hspb8, Thyn1, Ints6, Haus6, Zfp688, Cnot6, Fgd5, Pithd1, Slco1a4, Psmd3, Mcts2, Hars1, Snx16, LOC100909729,
Fance, Eif3c, Pla2g4a, Deptor, Slx9, Topbp1, Aff4, Acot8, Tfap4, Ncor1, Ppp1r3b, Creb3, Eif1a, Heatr4, Katna1, Ubr2, Pdcd4, Usp9x, U2af1l4, Vwf, Hpf1, Thg1l, Tmem177, Ppil3, Gdf11,
Mcm7, A1cf, Lmbr1l, Ctdsp2, Pik3cb, Cptp, Prmt5, Fam120c, Tpd52l2, Aig1, Morf4l2, Pde8a, Myo6, Nsdhl, Arrdc3, Pls1, Slc7a1, Cast, Trpm7, Klf12, Nfat5, Eif2s2, P3h1, Chd1, Chd7,
Bag3, Dnph1, Cdk19, Scnm1, Nme6, Ppp4r2, Rcan2, Pds5b, Zcrb1, Zpr1, Trim14, Heca, Tuba4a, Wdr47, Trmt10b, Col5a2, Tm9sf3, Itgb1bp1, Txnip, Eif1ad, Terf2ip, Ppih, Tyk2, Arsk, Lap3,
Ankrd24, Dtd2, Nap1l1, Psmc2, Krt18, Pla2g12a, Med7, Commd2, Swsap1, Atad3a, Heatr1, Ahcyl1, Plaa, Foxa2, Pnpo, Wdr74, Uck1, Lims2, Per2, Smad5, Traf6, Nt5c3b, Slfn5, Orc5, Ccnyl1,
Brd10, Ahnak, Ube4a, Atp1a1, Pcnx4, Igsf10, Rpa2, Vldlr, Antxr2, Cyp4a1, Rfx7, Grpel2, Snapc3, Cyp8b1, Ca5a, Eogt, Cct6a, Psmc1, Svil, Ptprs, Noc2l, Sorl1, Bfar, Hgh1, Tardbp,
Nudt5, Pnisr, Prpf38a, Fn3k, Ermp1, C2h4orf46, Gbf1, Gpatch4, Bcas3, Lsm10, Znrd2, Wdr46, Abhd5, Kctd6, C2cd2l, ST7-OT3, Slc35b4, Slc66a1, Cyb561d1, Ptrh2, Atosa, Exosc4, Klc1, Coa4, Mylk,
Emc6, Pmm2, Mettl2a, Nhlrc2, Mycbp2, Nup43, Cln5, Nrp1, P2rx7, Ppat, Actr2-ps1, Rbm39, Foxp1, Nr2c2ap, Spcs1, Man2a1, Cd5l, Lrp1, Sox4, Taok3, Fgfr2, Elof1, Sdc1, Rnf19a, Avpr1a,
Plxnd1, Rab14, Zfp90, Chchd5, Mia3, Tmcc2, Rab6a, Osbp, GM50478, Acot4, Igfbp3, Plxnb2, Ccdc97, Rab32, Zc3h11a, Zfp639, Ptrh1, Arhgap12, Tusc2, Dstl1, Tars3, Zfp758, Qrsl1, Rhd, Rrp12,
Mipol1, Csgalnact1, Fam184a, Appl1, Rnf213, Ccnl2, Tp53rka, Snapc5, Eif4ebp1, Abcc4, Ift74, Dlgap1, Mpdz, Zfp729, Pxn, Ndst1, Lgsn, Bud23, Pabpc4, Gpbp1, Mtmr7, Fev, Mga, Mims2, Aatf,
Zscan5b, Bola2, Pspc1, Hnrnpa3, Cep57, Pdzd11, Micall1, Sergef, Uchl3, Kank1, Csgalnact2, Vegfa, Nsfl1c, Zbtb20, Cbx5, Tmcc1, Mis18a, Fzr1, Fbn1, Mgat4b, Enpp1, Ibtk, Prkcz, Samd8, Slc28a2,
Amigo3, N4bp2l2, Styxl1, Rnf170, Tmem161a, Gtf2f1, Stat1, Prxl2b, Ercc6l2, Camlg, Shld2, Tfr2, Ddias, Cobll1, Ift38, Zfp275, Psmd7, Btg3, Rnf113a2, Cnot9, Usp32, RBM12B1, Ttpal, Sdr39u1, Vmac,
Ube2h, Atf4, Asf1a, Mbnl1, Mafb, Ap1s3, Nr3c1, Tle1, Sh3bp5l, Rbm26, C7h8orf33, Ubr4, Spsb3, Col1a2, Ireb2, Trim23, Elovl5, Slc61a1, Smpdl3b, AMD2, Ndufaf4, Srp19, Bdh1, Ppid, Oaf,
Col18a1, Gtf2h1, Clk1, Zfp593, St6gal1, Sert1, Fam98b-ps1, Acot9, Inip, Psat1, Klhl25, Cpsf6, Ankrd44, Helq, Med1, Cinp, Jam2, Tmem141, Slc8a1, Rfc4, Scarb2, Atxn2, Tmem9, Pdlim5, Tma16,
Kiaa0232, Ndufa5, Etnk2, Pdcd6ip, Gpatch11, Fmo1, Mblac1, Mtmr10, Srp9, Plrg1, Them4, Gtf2f2, Slc22a4, Chpf, Hycc2, Armcx4, Bcl6b, Cyb561, Hcfc2, Inhbe, Ddx3x, Zc3h13, Pdf, Atp8b1, Ciao1,
Thnsl1, Parl, Prxl2c, Mapre1, Tor1aip2, Tfb1m, Usp34, Arid1a, Rnf128, Trmt61a, Kat2b, Wdr43, Bpgm, Fyttd1, LOC102547700, Psmd14, Pank3, Rfc2, Cdc27, Pcna, Acaca, Efna5, Cc2d2a, Gna12, Golph3l,
Pex39, Timm22, Asns, Mpv17l2, Gemin7, Clk4, Exosc1, Ganab, Bex3, Mesd, Erbb3, Slc6a4, Col6a2, Dapk3, Nop16, Gucy1a1, Ntng1, Wdr89, Dhrs3, Fen1, Cenpn, Tmem258, Mcm3, Ago2, Plekha6,
Dnajc30, Esr1, Srsf1, Nploc4, Wdr54, Akap9, Mtrf1, Luc7l2, Zwint, Ogt, Tspo, Herc1, Ostm1, SMS-PS, Ppp1r11, Eml4, C1S1, Clic4, Rbbp8, Snrk, Arfrp1, Zcchc24, Zfc3h1, Pdrg1, Nap1l3,
Chac2, Wdfy3, Utrn, Smg5, Gosr2, Chd3, Psmd6, Evi5, RT1-CE5, Papss1, Ccne1, Gls, Fdft1, Atp8a1, Incenp, Cdca5l1, Brix1, Stab1, Pgm1, Cltb, Nr5a2, Ptbp2, Ldlr, Cops2, Rarb,
Mphosph6, Rock2, Dpyd, Dnajc9, Amfr, Ccnb1, Dnlz, Sel1l, 6430548M08Rikl, Tfg, Selenow, Stac3, Stab2, Slc10a3, Scfd1, Ash1l, Bmf, Lynx1, Lrp5, Id4, Jpt1, Exosc5, Kdm5b, Clec14a, Ahsa1,
Bag2, Zwilch, Cdk13, Timm10b, R3hcc1, Smim11, Acbd5, Nle1, Snx15, Mad2l2, Psen1, Rpain, Kctd2, Palmd, Lrp11, Bud31, Kmo, Shpk, Tpd52, Nat9, Vezf1, Masp2, Myo7b, Chd9, Mpeg1,
Foxn3, Ptprf, Rexo2, Fam174c, Vcpip1, Upf3b, Zscan26, Cnot1, Slc39a7, Nif3l1, Ube2g2, Poglut2, B3gnt2, Emc8, Psmc4, Atp2b1, Cct2, Mocos, N4bp1, Qpctl, Znrf1, Ripk4, Trim35, Mtus1, Dpy30,
Fndc3b, Amacr, Atp11c, Slc2a5, Dnajc18, Il1r1, LOC100912167, Crybg2, Abcc8, Ndc1, Anpep, Marcks, Glrx3, Acot2, Me1, Abca1, Bnip1, Tmed9, Eif2s1, Borcs8, Col4a1, Nedd4l, Cmss1, Dnajb11, Pqbp1,
Cks1b, Psma1, Mrm2, Nudt13, Gprc5c, Nosip, Nip7, Gigyf2, Cln6, Arhgap6, Pno1, Stard13, Orc6, Dpy19l3, Ssu72, Iqgap2, Edem2, ZNF436, Hnrnpu, Setd5, LOC102550824, Tspyl4, Prrc2c, Slc22a5, Mrps34,
Hspa13, Pi4k2b, Lsm3, Add3, Dhtkd1, Cpt1a, Limch1, Rab9a, Fgfr1op2, Fam3c, Nfia, Taok1, Per3, Gramd2b, Rcn1, Bckdk, Ruvbl2, Selenoh, Grb10, Plxna2, Dohh, Rpf2, Eprs1, Csnk1d, Zyg11b,
Shank2, Pycr2, Eif3a, Plekha1, Pgam5, Cklf, Acadsb, Arhgap26, Adgrg6, Pals2, Nr1d1, Slc1a4, Kdr, Anapc16, Rora, Ccnh, Sf3b5, Stip1, Ptprd, Guk1, Vezt, Itgb5, Stimate, Chm, Med10,
Ppp2r2d, Lsm8, Lima1, Ammecr1l, Lyst, Olr59, Ccdc91, Srrm2, Aplp2, Dtd1, Tppp, Alkbh3, Prps1, Arid4a, Kif16b, Fam13a, Tfec, Blzf1, Hykk, Awat1, Nxt1, Usp14, Jak1, Rxra, Nopchap1,
Rab5if, Hsph1, C1h9orf40, Gnat1, Sephs1, Ltn1, Rae1, Slc16a12, Morc3, Caprin1, Arhgap5, Dpp8, Ipo4, Igf2r, Ctsc, Prps2, Pvr, Polr3k, Emp1, Crb3, Xrn2, Wdr33, Ccm2, Atf7ip, Cebpz,
Pde6d, Fsaf1, Erbin, Msn, Ankrd37, Hsd11b2, MCHM2, Plpp5, Mon2, Senp6, Slco1a1, Bbs4, Dnajb2, Faap20, Glyctk, Cct3, Pdlim1, Gorab, Tmem234, C1h11orf24, Aldh6a1, Arnt, App, Cdc45, Txnl1,
Nars1, Arl8a, Hipk3, Chlsn, Trio, Dhrs13, Xiap, Adamts7, Bcl3, Ugp2, Eea1, Akr1d1, Helz2, Ceacam1, LOC100912031, Maf1, Eif2b2, Mettl3, Rrp1b, Rmp24, Lyrm2, Mrc1, Ranbp10, Usp24, Ptprj,
Gpd2, Pnkp, Insr, Snx33, Pcnx1, Pold2, Avpi1, Bbox1, Psmc5, Slc31a1, C3h9orf78, Rbm17, Zfp451, C17h5orf24, Arhgef10l, Mrps22, Zbtb7b, Dhrs7b, Arl6, Fundc2, Cxcl12, Igf2bp3, Rnf141, Ddx3x-ps1, Amigo1,
Golim4, Bclaf1, Ccdc28b, Chd6, Mrps2, Ppp2r5e, Ptprc, Ccdc86, Nop58, Xpo7, Eif6, Tmem115, Dtymk, Lin7c, Alyref, Nrbp2, Trabd, Mitd1, Abcc9, Mrpl49, Gpr180, Itpr2, Gmppb, Pex11a, Znhit3,
Gmps, Xpnpep2, Ndufaf7, Sys1, Pkp4, Rfx4, Slc35d2, Rasd1, Tlcd4, Rps24, Hat1, Myo1b, Rbm15, Rtp3, Lgalsl, Fam13c, Onecut2, Axl, Pafah1b1, Ddhd2, Sardh, Selenos, Psmd4, Elf1, Tsen2,
Tnfrsf1a, Strbp, Lrba, Ctps1, Osgin1, LOC100912449, Bmp5, Ddx42, Manf, Zfpl1, Etl4, Armcx3, Tut4, Tbc1d31, Tlk1, Slc39a14, Nipal2, Cgnl1, Mrpl41, Slco1b2, Usf3, Stx17, Polr2c, Mthfsd, Uqcc5,
Cdca8, Rtca, Usp8, Zfp597, Polr1f, Bcl2l1, Mrpl35, Fyb1, Alg12, Dst, Tmem17, Nubp2, Rad1, Coa7, Lasp1, Dph3, Ssr3, LOC100912093, Emg1, Tef, Tarbp2, Slc3a2, Map7, Tnrc6b, Psmg2,
Dock5, Prpf4b, Cdh2, MOBQ2, Rbm5, Eef1e1, Prkcb, Acacb, Lmo7, Adam10, Lpp, Ptdss2, Ankrd46, Atrn, Cdr2, Hmgcs1, Rrp15, Bcs1l, Coq8a, Pak1ip1, Slc4a4, Dlg1, Psmd13, Timm17a, Hnrnpul1,
Notch1, Hectd1, Gpam, Ets1, Epb41l5, Ftsj3, Rbm42, Csf1r, Noc4l, Fgl2, Defa5, C19h19orf53, Diablo, Arhgap1, Impdh2, Recql5, Gprasp2, Slc25a13, Grtp1, Rfc3, Alpl, Chchd6, Syne2, Nolc1, Zfpm1,
Cep70, Lrpprc, Ift20, Rnmt, Rabepk, Rgl1, Jagn1, Clcn5, Mcm6, Fpgs, ALDR5, Accs, Spag9, Pkp2, Slc30a1, Tshz1, Aldoa, Apob, Pde4dip, Fam107b, Gpr108, Nsd3, Sgpl1, Spon2, Alg1,
Psph, Nme7, Pdxdc1, Angptl2, Cd4, Aktip, Ranbp2, Tut7, Hsf1, Hsdl2, Pcf11, Wdr41, Lrrc20, Asb13, Atp6v0e2, Rnd3, Znrf2, Islr, Glyatl2, Slc31a2, Pop5, Tusc3, Gca, Ppcs, Pfdn4,
Foxo1, Fchsd2, Itgav, Dspp, Fam110c, Abitram, Loxl2, Xtbd1, Ttc1, Dpcd, Dgkd, Agrn, Stk10, Mmut, Abi2, Oplah, Ddx49, Ankrd13c, Ddx17, Ssr2, Myo18a, Mlxipl, Tsen15, Alg2, Aimp2,
Hmox1, Tns3, Amn1, Parp2, Pbdc1, Fancl, Cpne3, Slc35e3, C5h1orf122, Cfap410, Ddi2, Fam193b, Ltv1, Snrnp25, Inhba, Ruvbl1, Gaa, Asb5, Sv2b, Timm8b, Ccdc28a, Gas5, Nol9, Slfn3, Yars1,
Pmm1, Fam149a, Cybb, Ehbp1, Tgoln2, Ccng1, Scamp4, Nisch, Meaf6, Zfand2a, Zfhx3, Col3a1, Eef1akmt2, Pgp, Dnajc24, Thrb, Siral2, U2surp, LOC102549303, C17h7orf25, Phgdh, Ltbp4, Nol12, Tbpl1, Ocel1,
Nupr1, Fbrsl1, Ssc4d, Fbxo22, Sltm, Acot3, Nox4, E2f5, Macf1, TMEM167, Tollip, Akap8l, Aven, F8, Copg2, Uros, Smarca2, Pbrm1, Hmcn1, Epb41, Nudt6, Exosc8, Stx18, Erh, C10h17orf58,
Tceal8, Rreb1, Paip2b, Prorsd1, Ugt2a1, Pla2r1, Psmc3, Wipf1, Ppp1r12a, Ivns1abp, Lrrc59, Mapk9, Atg13, Gmnn, Mmgt2, Ralgps2, S100a8, Nans, Taf4b, Nt5e, Ubxn4, Atpaf1, C2cd2, Bad, Scyl3,
Akt2, Gpatch8, Ppp3r1, Dyrk2, Slc16a6, Mrpl47, Slc13a2, Nufip2, Btbd3, Smn1, Psmd12, Smim29, Matr3, Sap30bp, Pdcl3, Jcad, Thop1, Man1a1, Apip, Ano7, Slc17a2, Cdh11, Fam174a, Apol9a, Itsn2,
Fubp1, Glrx2, Shq1, Plcxd2, Vcf2, Tmem147, Qpct, Cdpf1, Col6a3, Nedd9, S100a9, Sptlc2, Reep6, Nmi, Rbpj, Hsp90ab1, Grwd1, Slco2b1, Ufm1, Tmed1, Hhip, Mylip, Ddx6, Srsf6, G0s2,
Med29, Pnn, Lgr4, Psmd9, Ppp4r3b, Rpp40, Mrpl51, Pin1, Prune2, Elp6, Map2k6, Ghrl, Vipr1, Kmt2e, Dpysl2, Adnp, Eif3g, Sidt2, Nek9, Lztfl1, Tubb4b, Gas2, Ddx59, Kat6a, Tasp1,
F5, Plpp3, Lrp6, GM20498, Tiparp, Optn, Sult2b1, Nqo1, Cyp2j10, Rpusd3, Reep5, Ggact, ZNF638, Xpo1, Dgkq, Adgre1, Fam216a, Dusp19, Lpar6, Eola1, Msantd2, Nop56, Tfrc, Drgx, Gpt2,
LOC102546784, Atxn7, Hirip3, Ufd1, Tmem39a, Sars1, Abcc6, Wdr12, Lto1, Naa10, Riok2, Sh3bgrl, Tbc1d23, Mrm3, Fkbp11, Dusp1, Actr6, Tnfrsf12a, Selenop, Bet1l, Ampd2, Cacna1f, Gss, Rgs4, Plec,
Reln, Lrp3, Mideas, Armc10, Mrpl19, Inpp1, Cops5, Aimp1, H2ax, Nabp2, Kat14, Arid2, Wdfy1, Ratnp-3b, Dpys, Dock10, Pcmtd1, Htatip2, Cavin3, Cnpy3, Trib1, Ptprk, Ddx18, Nup35, Umps,
Adarb1, Baz1a, Cdk7, Srxn1, Pck2, Zmym6, Pop7, Col14a1, Setd4, Aldh4a1, Polr2d, Atp2a2, Nme1, Eif1b, Pabpn1, Ide, Ehd3, Cd38, Sdc2, Cdk5rap3, Josd2, Tinf2, C1rl, Snrnp48, Stat3,
Pitpnc1, Mettl16, Tbc1d2b, Ptprb, Irak3, Prkacb, Slco2a1, Sgf29, Golga4, Mx1, Wipi2, Med12, Cpap, Trmt6, Fam32a, Nthl1, Cav2, Nek6, C1h19orf12, Canx, Fastkd2, Ddb1, Slc2a9, Tecpr1, Ensa,
Plekhb2, Snrpa1, Cyp17a1, Npdc1, Mgme1, Oga, Son, Sptbn1, Dhdds, Veph1, Rybp, Api5, Tpcn1, Cdk10, Ptprm, Rangap1, Hddc2, Cd47, Zfp467, Kank2, DYNLT1A, Ubr3, Slc13a4, Tyw3, Fabp4,
Rad17, Tgs1, Alkbh5, Mri1, Gucy1b2, Fnip2, Ntmt1, Flad1, Sptbn2, Lig3, Col13a1, Tstd3, Eppk1, Gpn1, Arl8b, Rcc1l, Fbxl5, Slc22a23, Nipbl, Sh3bp5, Smoc1, Tcea3, Mrpl24, Zfp770, Tfdp2,
Gbp7, Lrp2, Dynll2, Odc1, Uba5, Emd, Cyp2f4, Xylb, Timm9, Farsb, Hnrnpa2b1, Apex1, Krt87, Rfc5, Mcm10, Ppil1, Cald1, Ggct, Aff1, LOC102546572, Ppan, Thoc2, Stambp, Mrps25, Ints2,
Rcbtb2, Eme2, Osbpl11, Tamm41, Hddc3, Cnot11, Mllt10, Zmym2, Mx2, Smim7, Rrp1, Znhit2, Gemin8, Rb1, Lysmd2, Sin3a, Abcc2, Akap1, Adgrl1, Med11, Lman1, Prkaa2, Spryd3, Hmgn2, Aldh5a1,
Ctu2, Fads1, Trappc5, Bzw2, Ssr1, Vps13b, RT1-S3, Gtf2i, Gpr146, Mreg, Adsl, Lyrm9, Tyms, Bop1, Hes6, Pts, ZNF32, Miox, Pxdn, Orai3, Gpn2, Rbms3, Sec16b, Calcrl, Whr1,
Trim37, Timcc, Eef2k, Ybx3, Slc12a2, Eci1, Med21, Mrps30, Kdm5c, Paox, Txnrd1, Ddx56, Mad2l1, Chchd7, Polb, Slc6a6, Lyar, Otud6b, C12h12orf76, Tmem120a, Stoml1, Adgrl2, Arl5a, Eif3d, Aen,
Smarcb1, Arhgap21, Stx5, Ccdc134, Jpt2, Ciao2b, Nrg1, Atl2, Nr2f2, Mms22l, Prpf38b, Hdhd2, Vps41, Pdzrn3, Ica1, Sestd1, Wnk1, Slc20a2, Mbp, RGD1308143, Scaf11, Nid2, Mtmr3, Thap7, Myo10,
Rif1, Manba, Eif2b3, Col1a1, Tefm, Slfn9, Mtf1, Nifk, Ube2f, Slc7a11, Asph, Mrs2, Zfp386, Ppia, Dnajc2, Golgb1, Psma5, Mrpl55, C10h16orf90, Prmt3, Ndufaf1, Mtpn, Pum1, Chpt1, Togaram1,
Isyna1, Homer1, Phkb, Pptc7, Ccnt2, Get1, Slc1a2, Slc35b1, Cmc2, Nufip1, Prelp, Tmem62, Gpcpd1, Tbl1xr1, Mpg, Ddx60, LOC102555400, Zfp622, Syf2, Tpr, Ccdc80, Preb, Creld2, Cbfb, Polr1e,
Zfp568, Sec16a, Dph5, Eipr1, Tsc22d3, Rdx, Adpgk, Epas1, Zfp318, Mrps18b, Tasor2, Coq5, Atxn7l1, Zfp207, Fdx2, Wdr45, Ino80e, Kif3a, Fgfr3, Ptgr1, Emc3, Fmo4, Trub1, Ctnnb1, Tmed3,
Zfp281, Aldh1l2, Acox3, Rbfox2, Naa20, Man2c1, Rab4b, Taf11l1
